Gene list: BRD-K38481376
Species: Homo sapiens
Database: Harmonizome dataset LINCS L1000 CMAP Chemical Perturbation Consensus Signatures
Set type: small molecule perturbation
Association: gene-small molecule associations by differential expression of gene following small molecule perturbation
Measurement: gene expression by L1000 assay

Increased expression (42):
- TP63 (tumor protein p63)
- PLCD1 (phospholipase C delta 1)
- RGSL1 (regulator of G protein signaling like 1)
- IFIT2 (interferon induced protein with tetratricopeptide repeats 2)
- THOC2 (THO complex subunit 2)
- GRM6 (glutamate metabotropic receptor 6)
- OASL (2'-5'-oligoadenylate synthetase like)
- RHBDF1 (rhomboid 5 homolog 1)
- NFATC3 (nuclear factor of activated T cells 3)
- MEPE (matrix extracellular phosphoglycoprotein)
- AXIN1 (axin 1)
- PTGS2 (prostaglandin-endoperoxide synthase 2)
- USP4 (ubiquitin specific peptidase 4)
- ERICH1 (glutamate rich 1)
- MYO6 (myosin VI)
- PLSCR3 (phospholipid scramblase 3)
- TDRD7 (tudor domain containing 7)
- THBS3 (thrombospondin 3)
- CCZ1B (CCZ1B vacuolar protein trafficking and biogenesis associated)
- OAS2 (2'-5'-oligoadenylate synthetase 2)
- MMRN2 (multimerin 2)
- SP100 (SP100 nuclear body protein)
- U2AF2 (U2 small nuclear RNA auxiliary factor 2)
- THNSL2 (threonine synthase like 2)
- PRG3 (proteoglycan 3, pro eosinophil major basic protein 2)
- GRK6 (G protein-coupled receptor kinase 6)
- RASA4 (RAS p21 protein activator 4)
- NSD2 (nuclear receptor binding SET domain protein 2)
- NEK11 (NIMA related kinase 11)
- SHFL (shiftless antiviral inhibitor of ribosomal frameshifting)
- PRKACG (protein kinase cAMP-activated catalytic subunit gamma)
- CDK5RAP1 (CDK5RAP1 mitochondrial tRNA methylthiotransferase)
- H1-6 (H1.6 linker histone, cluster member)
- HDAC3 (histone deacetylase 3)
- GABRR2 (gamma-aminobutyric acid type A receptor subunit rho2)
- LSM5 (LSM5 homolog, U6 small nuclear RNA and mRNA degradation associated)
- EPX (eosinophil peroxidase)
- TRIM21 (tripartite motif containing 21)
- EML1 (EMAP like 1)
- OR12D3 (olfactory receptor family 12 subfamily D member 3)
- GDF5 (growth differentiation factor 5)
- ATP10B (ATPase phospholipid transporting 10B (putative))

Decreased expression (61):
HS2ST1, STAMBPL1, ADAMTS20, HECW1, GADD45G, CLTC, NOX3, SLC26A4, WASHC4, RPS4Y1, ANKRD36BP2, FBXO4, CAND1, DDX25, MYCN, ST3GAL4, LPAR4, PCDHA2, CNGB1, OPRM1, TSHR, ACTR3B, TECTA, KRABD4, LRTM1,
TULP1, TOR1A, ADGB, CNTN6, RAD21L1, FSD1, PTTG2, FAM186A, ZNF208, TERT, SCN9A, ITGA1, HTR7P1, NPAS3, CCDC33, OPN3, NCKAP1L, DAZL, MTUS2, FGF8, PLEKHA8P1, RHEBP1, ASCC1, CYP2F1, ELAC1,
SNTG2, RRAS2, MSH4, PPEF2, CACNA1G, CDK8, CDY1, SINHCAF, TBC1D22B, PSMD14, OR2F2
